Lidocaine-71 mg/kg in Water-Rat-Heart-5d
Rattus norvegicus, Enrichr library DrugMatrix

Set type: genes differentially expressed in rat or human cells and tissues after a compound
Resource: https://ntp.niehs.nih.gov/drugmatrix/

Up-regulated or higher (311):
Abcb6 Acaa2 Acadl Acadm Acadvl Acox1 Acta1 Actn2 Acvrl1 Adprhl1 Auh Ahdc1 Akr1c14 Alas1 Aldh16a1 Aldh3a2 Ankmy2 Ankrd10 Anxa1 Anxa2 Ap1s2 Ap2m1 Arhgap21 Arhgap8 Arl1
Arl2bp Asb8 Atp1b1 Atp2b1 Atp5po Atp6v1f Bag3 Baiap2 Baz1b Bhlhe41 Bola1 Bola3 Bpnt1 Bst1 Btf3 C1h11orf58 Calm2 Ccdc141 Ccdc80 Ccl2 Ccng1 Cd36 Cd63 Cd74 Cdv3l1
Chchd3 Chrac1 Cidea Cisd3 Clic5 Clns1a Clpp Cltc Col4a5 Cops4 Coq10a Coq3 Coq7 Cox5a Cox6a2 Cox7a2l Cox7b Cox8b Cpt1b Cryab Cs Cspg4 Csrp3 Ctbs Ctla2a
Cx3cl1 Cxcl11 Cycs Dab2ip Dcn Decr1 Dennd5a Dhrs7c Dlat Dlc1 Dnajc15 Dsp Dstn Dusp11 Ece1 Echdc2 Ehd2 Eif3h Eif4a1 Eif5 Eif5b-ps1 Eln Ephx2 Fabp4 Fahd2a
Fam76a Fgf9 Fgl2 Fh Fhip2a Fhl1 Flna Fmc1 Fth1 Fyco1 Gadd45a Gatad2a Gclm Gda Gfm1 Glod5 Glul Gpihbp1 Gpr21 Grpel1 Gstp1 Hadhb Hbp1 Herpud1 Hmgn3
Hnrnpm Hprt1 Hrc Hspe1 Ifngr1 Ints13 Ip6k1 Irak1 Itga7 Itgb1bp2 Ivd Ivns1abp Jade1 Klf9 Klhl41 Kmt5a Laptm4b Ldhal1 Ldhb Lgals3 Lhfpl6 Lmcd1 Lmod2 LOC100125365 Luc7l2
Lzts2 Mat2b Mccc1 Mcrip2 Mdh2 Me3 Mfn2 Mlip Mmp14 Mrpl15 Mrpl50 Mrps15 Mrps23 Msl2 Msrb1 Mtarc2 Mxd4 Myh11 Mypn Nab1 Ndufa10l1 Ndufb10 Ndufv2 Nedd4 Nedd8
Nek7 Nfe2l2 Nfib Nfkb1 Nlgn2 Nnt Nomo1 Nop53 Npm1 Npy Nr0b2 Nr1d2 Nt5e Nudt7 Obscn Ola1 Park7 Pcca Pdcd2 Pdk4 Pdp1 Pdpk1 Penk Pgp Pitpnb
Pitrm1 Plin3 Pnpla2 Pnrc2 Polr2f Ppfibp1 Ppp1cb Ppp1cc Ppp2ca Prdx1 Prdx2 Prps1 Psma2 Psma5 Psmb3 Psmb7 Psmd12 Psmd2 Psmd6 Psme4 Ptgr2 Ptp4a3 Rab11fip5 Rangrf Rapgef5
Rbbp6 Rbm10 Rbm39 Rbpms RGD1561181 RGD1564906 Rpl10 Rpl10a Rpl12 Rpl32 Rps11 Rps15 Rps17 Rps19 Rps3a Rps6 Rps8 Rraga S100a4 S100a9 Sae1 Samm50 Schip1 Scn7a Scp2
Sdcbp Sdf4 Serping1 Sesn1 Slain2 Slc25a3 Slc25a4 Slc4a1ap Sln Snrpel1 Snx33 Son Sorbs1 Sox18 Sparc Sparcl1 Spop Sptbn1 Srsf11 Stat3 Stk10 Stn1 Sult1a1 Tarbp2 Tbce
Tcp1 Tcp11l2 Tgoln2 Tle5 Tmed2 Tmed7 Tmed9 Tmem134 Tmem14c Tnfsf12 Tnks2 Tnni3 Trak2 Trappc2l Trim35 Trim72 Tsc22d1 Tspan12 Ttn Txndc12 Txnip Ube2b Ube2g2 Ugp2 Uqcc2
Uqcrh Urod Use1 Vim Vps25 Vps4a Xpo7 Ybx3 Zfand6 Zfp36l1 Zfp36l2

Down-regulated or lower (289):
Nap1l4, Fblim1, Fech, Prkar2a, Hadh, Hand1, Pacsin2, Cavin1, Rps10, Arl8b, Mrpl41, Ndufa5, Hhatl, Macroh2a1, Mrps35, Popdc2, Atp5f1d, Egln3, Bach1, Ndufb8, Tfrc, Clta, Col6a1, Vps51, Ssbp2,
Pkig, Rab11b, Gask1b, Esd, Pgk1, Raly, Tmem126a, Aasdhppt, Ran, Ier2, Timm10, Rwdd4, Tspan3, Fos, Rab3a, Sdhb, Tjap1, Rpl23, Irf7, Dlg1, Adamts1, Hk1, Lrrc4b, Prph, Tubb4b,
Chd4, Slc7a9, Rnf114, Lix1l, Guk1, Mrps16, Spink8, Sub1, Pdlim3, Ndufs7, Tpm1, Shb, Cox14, Ccn2, Apln, Msmo1, Thada, Fam120a, Hspb6, Wtap, Swi5, LOC100910973, Cdc50a, Nudt3, Cavin3,
Rbbp7, Hcfc1r1, Agl, Selenow, Ctbp1, Eef1g, Abra, Cipc, Myadml2, Ltbp4, Csrp1, S100a16, Shmt2, Dot1l, Sdhd, Smpd1, Tppp3, Sgcb, Psme1, Hsbp1, Coa5, Ndufs6, Hibadh, C10h5orf15, Mrpl16,
Timm23, Rpl29, Cdc42, Igfbp5, Ubxn6, Clu, Rrad, Ckm, Rcan2, Fermt2, Snrnp27, Sctr, Atf3, Hspa5, Oxa1l, Col5a3, Tpt1, Xirp1, Ibsp, Psma4, Snx3, Kiaa1191, Degs1, Col4a1, Rhoc,
Napa, Agrn, Tmem50b, Araf, Tubb5, Vtn, Lamtor2, Ywhag, Snw1, Ppp2r1b, Pccb, Tpm4, Cdkn1a, Nptn, Zfp36, Prkag1, Tardbp, Akt2, Ube2f, Mgat3, Nme2, Pecr, Vegfa, Rpl6, Echs1,
Dusp7, Jup, Ak3, Mpc1, Sert1, Pdlim4, Tigar, St3gal6, Chst10, Dynll1, Zfp638, Rere, Arf4, Mrps28, Arl6ip5, Sirt5, Churc1, Btg2, Slc38a2, Grn, Mybpc3, Gabarap, Pcbp1, Mrpl11, Vdac3,
Klf4, Manbal, Pip4p2, Fam162a, Fez2, Gpcpd1, Ube2j2, Srsf5, Eif4e, Ndufb11, Ucp2, Osbpl9, Chpt1, Mrps12, Retsat, Phldb1, Ndufb2, Ppp1r3c, Aldh6a1, Nudt4, Eef2, Depp1, Immt, Dennd4c, Pacsin3,
Rps20, Tacr1, Ube2g1, Rrp7a, Bckdk, Zfp541, Ywhah, Dkk3, Phospho1, Ubl4a, Cisd1, Cdc5l, G0s2, Btbd1, Clpx, Rtl8a, Myadm, Dusp2, Usp47, Ndufb5, Akt1, Cav1, Psma6, Acta2, Sf3b2,
Fitm1, Vdac2, Tmem147, Psmc4, Mrpl17, Camk1, Atp5f1a, Igfbp6, Mtm1, Fxr2, Tsc22d4, Pdia3, Atp5mc1, Pln, Eif2s2, Micos10, Fhl2, Rai14, Gja1, Tmem204, Atp5pb, Phlda1, Kcna2, Ccnd2, Wdr83os,
Qki, Atp5mc3, Clcn1, Anapc5, Mfge8, Acat1, Ldha, Chordc1, Sh3bgr, Mylk3, Macrod1, Rbis, Eef1b2, Hmga2, Atp5mc2, Bmal1, Amfr, Tob2, Tmem38a, Akap1, Tuba1b, Nrep, Ckap5, Ptgfrn, Pgap6,
Mrps7, Cul3, Fundc1, Pabir1, Smim7, Atp5f1c, Usp5, Ndufa3, Ptpn11, Mrfap1, Myl3, Pkdcc, Rhot1, Larp4b
